Set: SOX12
Species: Homo sapiens
Database: Harmonizome dataset CM4AI KOLF21J CRISPRi Gene Perturbation Atlas
Description: SRY (sex determining region Y)-box 12. Members of the SOX family of transcription factors are characterized by the presence of a DNA-binding high mobility group (HMG) domain, homologous to the HMG box of sex-determining region Y (SRY). Forming a subgroup of the HMG domain superfamily, SOX proteins have been implicated in cell fate decisions in a diverse range of developmental processes. SOX transcription factors have diverse tissue-specific expression patterns during early development and have been proposed to act as target-specific transcription factors and/or as chromatin structure regulatory elements. The protein encoded by this gene was identified as a SOX family member based on conserved domains, and its expression in various tissues suggests a role in both differentiation and maintenance of several cell types. [provided by RefSeq, Jan 2013] (NCBI Entrez Gene Database, 6666)
Set type: gene perturbation
Association: gene-gene perturbation associations by differential expression of gene A following perturbation of gene B
Measurement: gene expression by RNA-seq

Increased expression (267):
CYP26C1, COLEC10, SCG2, ENTHD1, IL22RA1, BTC, TRIM15, OSGIN1, APLN, SH2D6, PDE7B, PTH2, PAX6, FGD2, NPAP1, TBX22, SLC22A11, GPR6, NTRK1, NDRG1, TMPRSS11D, ZNF285, LY86, NAPSA, LAX1,
PARP3, SLC6A7, SLC15A5, OLIG3, WDR64, NPIPA3, TBATA, TAS2R13, SLC39A12, SULT6B1, TNFSF4, ITIH2, FAM9C, KIAA1755, PFKFB1, GPR78, LGI3, CPB1, ADH1A, TLX2, RPE65, GYPB, SHCBP1L, TAL2, REN,
CACNG1, OR1L6, KHDC3L, OR7A17, CELA1, EBI3, OR2A25, LOC124905976, VSIR, SQOR, GBP4, ZAR1, CAPN9, VN1R2, BNC1, ACER1, FIMP1, IFIT1B, PIRT, TREX2, ANGPTL8, CFAP65, OR9H1, KIF1C-AS1, OOSP4A,
LOC128125822, CTXND1, EZHIP, CFAP276, CFAP107, H1-8, CATSPERZ, PLAAT2, LORICRIN, FOXC1, OR52E5, CXCL14, UROC1, AGT, CLEC3B, ERVFRD-1, LOC124901872, TMIE, DMP1, RHOXF2, KLHL33, ACTL10, RS1, LRIT3, SIM2,
IMPG2, GATA4, FAM107A, MOV10L1, BEST3, FGFBP2, TARM1, CLDN22, CFAP45, SLC9A3, GZMM, TLR8, NKX3-1, ABHD1, TESPA1, C6orf163, BTNL2, GCOM1, CYSLTR1, C2orf66, MAP3K19, GOLGA6A, MAB21L3, FIBIN, RAD51AP2,
NOG, CLIC3, KMO, NDC1, FCN3, ENTPD3, CMTM5, TBPL2, VAX2, PCDHGB2, DNAJB13, CH25H, MS4A1, HRCT1, CFAP126, FAIM2, KCNA2, IL21, PLA2G5, SMPD1, BTG4, GOLGA8J, GOLGA8N, EIF4E1B, CLEC1A,
LYPD5, PRTN3, EGR2, TBX2, EPHA10, ITGA10, AICDA, TPPP3, MORN5, NTN5, CRHBP, PENK, CFB, TMIGD2, LANCL3, APOL4, EPN3, SNTN, CGA, TEX38, LRRC38, CLCNKB, RGPD5, HTR4, GREM1,
ANXA1, HEPACAM, KCNK18, SGK2, ASCL5, DEFB134, PASD1, APOL6, ANKRD33, CLCA1, C5AR2, CMPK2, POTEF, MISFA, DMRT1, NUTM2G, CYP2A13, EVC2, ARPC4, IL1RAPL1, SCFD1, GIT1, LEPROTL1, SP140L, TMEM114,
NRSN2, SUPT20H, HTR1A, DSE, WDR19, SVIP, MTA2, LGI1, CNDP1, TRAPPC1, B4GALT7, IGHMBP2, DPEP3, RBM33, EIF1AX, SCLY, SEPHS1, WFDC13, CCDC13, PREP, SLIT3, NLRX1, DCP1B, EPHX3, NCOR1,
TMEM209, GET4, MS4A12, PTX3, CLUL1, ACOX2, TTLL13, IMPDH1, UPK1A, SAPCD1, LRFN1, C1D, CAB39L, TMC5, FKBP4, PER3, GLI4, TPGS1, RNASEH2A, CHEK2, PPP4R3B, SCD, PXDN, SUPT3H, GNB1L,
GRIN2D, MAGED2, ADAMTS4, IGFBP4, TSLIG3C, SYCE2, CHIC1, PHF7, ADARB1, CCDC144A, LHCGR, MINDY2, PI4KB, SEMA3F, GCC1, SURF4, CYC1

Decreased expression (125):
NRROS CCER2 MYH2 ANGPTL7 RASL10A HUS1B IL4I1 CD53 FADS6 KLHL34 TMT1B PABPC1L2A DAO OR2A14 NLRC4 MEIOB CCDC38 CCDC177 SYNPO2L TUFT1 TERB1 DUSP29 HPGDS SURF2 MBLAC1
ADAMTS18 MYH7B MOK ACADL SOSTDC1 ATP10B LCNL1 TTLL10 ZNF624 TNFRSF11B CCDC60 ATXN10 KAT2B KIAA1549L SHD METAP2 H4C9 NAPEPLD PHLDB2 PPP1R3D PAPSS1 FHIP1A ITGA5 NHSL2 ZFHX4
POLR3A MYT1L ZFHX2 NUDCD1 FGF16 PCDH17 SLC26A8 ATP11A CCDC149 MPDZ CACTIN LRRC14 ATP2B2 UNC5A EXO5 VPS37D EIF4A3 RNASEK COA5 MIER2 GTF2F2 B3GALNT2 MYLK3 FLNC L1TD1
PRKDC GNAI2 TMEM44 KIAA1549 GIP HBQ1 DDX10 TCF24 SCT DNAI1 TRPV2 FBLN7 ARHGEF12 RPGR C2orf81 OR1F1 FBLN1 SOWAHD SUMF2 RYBP GPLD1 SSC4D PPIG KLHL9 ANKS1A
NOX3 HIVEP2 PCSK2 ARAP3 ARFGEF2 WDR37 PPP1CB DENND1B SMARCAD1 CEP70 KIF25 STARD3 DGKH APBA3 CCM2 APPL1 COL6A3 AP1S1 NUDCD3 KDM5C SERBP1 HESX1 PEF1 IDUA THSD7B
